# BRD-K21990111

Organism: Homo sapiens
Source: Harmonizome dataset LINCS L1000 CMAP Chemical Perturbation Consensus Signatures
Set type: small molecule perturbation
Association: gene-small molecule associations by differential expression of gene following small molecule perturbation
Measurement: gene expression by L1000 assay

Increased expression (71):
RPS4Y1, SLC35B1, EHD3, SNX1, ZCWPW1, MAGI1, TMEM243, CISD1, ELP1, SLC9A8, SH3BP5, AKAP8, PLXDC1, TPPP3, PLSCR3, MOG, AGR2, LAMA2, CAPN3, IFI44, PARP6, FGF1, ECM2, ACSL5, TSPYL4,
STMN4, SLC25A14, WDR19, ARF4, TAF11, PAN2, STC1, ZNF536, SEC61G, JMJD1C, CTIF, ZNF248, IRGQ, CLK4, THAP10, DLD, DNAH2, DLST, HCP5, KLF2, KLF12, BTK, AGTPBP1, BNIP2, ARMCX3,
DACH1, CEP290, CDK17, SYNE1, KLF7, MXRA7, CPB1, TCF4, MYF5, SERTAD2, TMUB2, ADD3, PTPRB, UBA7, IZUMO4, GOLIM4, ERCC3, CACNA2D2, RAP2C, DNM3, KLHL2

Decreased expression (101):
NR2F6, VDAC1, CHRNA9, PKNOX2, FZD5, CD2AP, CEP41, TRPC6, SMCO4, LYN, SLC15A1, GUCA1A, PHEX, CYP2B6, BTNL2, ARHGEF26, DCC, HMG20B, FOXN1, FSHR, BARX1, WFDC1, OSGIN2, BCL2L13, RPS5,
HNRNPC, CSNK2A1, CTSC, MC5R, IMPA2, IARS2, GPLD1, HKDC1, IL36RN, TRPV5, RPS14, TM4SF4, ANKRD36BP2, MLANA, GAN, GRPR, TOR1A, USE1, ART4, ADAM5, AIRE, CDSN, SMAD5-AS1, IL37, AMELX,
NOX3, IL13RA1, KCNMB2, PLCB3, FBXO22, E2F2, CRYBB1, ATP12A, ZBTB6, DUSP3, SLC39A1, OR1D2, C1orf116, ATXN2L, ZNF835, RPL13P5, OR11A1, WNT3, IL22RA1, MRPL49, KNOP1, CEP72, RALB, ATP8B3, DNAJA3,
CFAP70, GHRHR, CSHL1, NAGPA, HYAL4, PLA2G3, SZRD1, PSG4, PIGN, HNRNPU, KXD1, KPNA1, ABI2, RHO, CNMD, POU1F1, NOS1, CCR8, ZNF557, CLDN18, TGM5, CNR2, TRMT44, CLCN7, YOD1,
ALG12
